Gene set: Larotrectinib_Hs 766T
Species: Homo sapiens
Database: Harmonizome dataset Tahoe Therapeutics Tahoe 100M Perturbation Atlas
Description: Larotrectinib perturbation in Hs 766T cell line (Tahoe Therapeutics)
Set type: drug perturbation
Association: gene-drug perturbation associations by differential expression of gene following drug perturbation
Measurement: gene expression by RNA-seq

Increased expression (100):
- LMO7 (LIM domain 7)
- TGM2 (transglutaminase 2)
- HSP90AA1 (heat shock protein 90 alpha family class A member 1)
- PDE4D (phosphodiesterase 4D)
- IFIT3 (interferon induced protein with tetratricopeptide repeats 3)
- IGF2 (insulin like growth factor 2)
- FTH1 (ferritin heavy chain 1)
- MACF1 (microtubule actin crosslinking factor 1)
- MKI67 (marker of proliferation Ki-67)
- IFI44L (interferon induced protein 44 like)
- MSN (moesin)
- SLK (STE20 like kinase)
- PODXL (podocalyxin like)
- MBNL1 (muscleblind like splicing regulator 1)
- IFIT2 (interferon induced protein with tetratricopeptide repeats 2)
- DST (dystonin)
- PCDH1 (protocadherin 1)
- GRAMD1B (GRAM domain containing 1B)
- EFNA5 (ephrin A5)
- P4HB (prolyl 4-hydroxylase subunit beta)
- IFITM3 (interferon induced transmembrane protein 3)
- LRP1B (LDL receptor related protein 1B)
- FOXP1 (forkhead box P1)
- SRRM2 (serine/arginine repetitive matrix 2)
- YBX1 (Y-box binding protein 1)
- KCNK1 (potassium two pore domain channel subfamily K member 1)
- ZMYND8 (zinc finger MYND-type containing 8)
- HMGA1 (high mobility group AT-hook 1)
- HSPA8 (heat shock protein family A (Hsp70) member 8)
- MYH9 (myosin heavy chain 9)
- AOPEP (aminopeptidase O (putative))
- CD55 (CD55 molecule (Cromer blood group))
- TPM3 (tropomyosin 3)
- SYNE2 (spectrin repeat containing nuclear envelope protein 2)
- GBE1 (1,4-alpha-glucan branching enzyme 1)
- STAT1 (signal transducer and activator of transcription 1)
- HMGA2 (high mobility group AT-hook 2)
- SAMD9 (sterile alpha motif domain containing 9)
- HSP90AB1 (heat shock protein 90 alpha family class B member 1)
- ASPH (aspartate beta-hydroxylase)
- RPS6 (ribosomal protein S6)
- EIF2AK2 (eukaryotic translation initiation factor 2 alpha kinase 2)
- SLCO4A1 (solute carrier organic anion transporter family member 4A1)
- ENO1 (enolase 1)
- CYB5R3 (cytochrome b5 reductase 3)
- PHLDA1 (pleckstrin homology like domain family A member 1)
- OAS3 (2'-5'-oligoadenylate synthetase 3)
- TXNIP (thioredoxin interacting protein)
- HIVEP2 (HIVEP zinc finger 2)
- RPS12 (ribosomal protein S12)
- TSC22D1 (TSC22 domain family member 1)
- HUWE1 (HECT, UBA and WWE domain containing E3 ubiquitin protein ligase 1)
- IFI6 (interferon alpha inducible protein 6)
- MX1 (MX dynamin like GTPase 1)
- FTL (ferritin light chain)
- HNRNPU (heterogeneous nuclear ribonucleoprotein U)
- RASAL2 (RAS protein activator like 2)
- MT2A (metallothionein 2A)
- IFIT1 (interferon induced protein with tetratricopeptide repeats 1)
- SPTBN1 (spectrin beta, non-erythrocytic 1)
- DOK5 (docking protein 5)
- RPS2 (ribosomal protein S2)
- UACA (uveal autoantigen with coiled-coil domains and ankyrin repeats)
- BNIP3L (BCL2 interacting protein 3 like)
- KTN1 (kinectin 1)
- PMEPA1 (prostate transmembrane protein, androgen induced 1)
- AKAP13 (A-kinase anchoring protein 13)
- HSPH1 (heat shock protein family H (Hsp110) member 1)
- ZSWIM6 (zinc finger SWIM-type containing 6)
- SLC2A1 (solute carrier family 2 member 1)
- MBNL2 (muscleblind like splicing regulator 2)
- EIF4G2 (eukaryotic translation initiation factor 4 gamma 2)
- TNS4 (tensin 4)
- RPS27 (ribosomal protein S27)
- MXRA5 (matrix remodeling associated 5)
- DOCK5 (dedicator of cytokinesis 5)
- MUC5AC (mucin 5AC, oligomeric mucus/gel-forming)
- HMGN2 (high mobility group nucleosomal binding domain 2)
- TXNRD1 (thioredoxin reductase 1)
- RPL21 (ribosomal protein L21)
- PFN1 (profilin 1)
- PCDH9 (protocadherin 9)
- MAML3 (mastermind like transcriptional coactivator 3)
- SP100 (SP100 nuclear body protein)
- FAT1 (FAT atypical cadherin 1)
- PALLD (palladin, cytoskeletal associated protein)
- SMC1A (structural maintenance of chromosomes 1A)
- KLF5 (KLF transcription factor 5)
- SPIDR (scaffold protein involved in DNA repair)
- NT5E (5'-nucleotidase ecto)
- RPS19 (ribosomal protein S19)
- DDX60L (DExD/H-box 60 like)
- RAD51B (RAD51 paralog B)
- BPTF (bromodomain PHD finger transcription factor)
- SET (SET nuclear proto-oncogene)
- DDX27 (DEAD-box helicase 27)
- IFI27 (interferon alpha inducible protein 27)
- ISG15 (ISG15 ubiquitin like modifier)
- TGFB2 (transforming growth factor beta 2)
- BCAR3 (BCAR3 adaptor protein, NSP family member)

Decreased expression (100):
- HSPA5 (heat shock protein family A (Hsp70) member 5)
- AHNAK (AHNAK nucleoprotein)
- FLNB (filamin B)
- PHLDB2 (pleckstrin homology like domain family B member 2)
- EMP1 (epithelial membrane protein 1)
- HSP90B1 (heat shock protein 90 beta family member 1)
- TRIO (trio Rho guanine nucleotide exchange factor)
- GAPDH (glyceraldehyde-3-phosphate dehydrogenase)
- CALU (calumenin)
- HM13 (histocompatibility minor 13)
- ARL6IP1 (ARL6 interacting reticulophagy regulator 1)
- MTSS1 (MTSS I-BAR domain containing 1)
- TPT1 (tumor protein, translationally-controlled 1)
- RPS21 (ribosomal protein S21)
- SQLE (squalene epoxidase)
- GNAS (GNAS complex locus)
- TMSB4X (thymosin beta 4 X-linked)
- OGA (O-GlcNAcase)
- PTMA (prothymosin alpha)
- SEC31A (SEC31 homolog A, COPII component)
- RBM39 (RNA binding motif protein 39)
- MORF4L2 (mortality factor 4 like 2)
- CANX (calnexin)
- S100A10 (S100 calcium binding protein A10)
- ARFGEF2 (ARF guanine nucleotide exchange factor 2)
- LMNA (lamin A/C)
- FOXO1 (forkhead box O1)
- ANXA2 (annexin A2)
- SCD (stearoyl-CoA desaturase)
- RPS24 (ribosomal protein S24)
- ADAMTS16 (ADAM metallopeptidase with thrombospondin type 1 motif 16)
- SDCBP (syndecan binding protein)
- NRIP1 (nuclear receptor interacting protein 1)
- NT5C2 (5'-nucleotidase, cytosolic II)
- GARS1 (glycyl-tRNA synthetase 1)
- KDM3A (lysine demethylase 3A)
- DLG1 (discs large MAGUK scaffold protein 1)
- RALY (RALY heterogeneous nuclear ribonucleoprotein)
- VCL (vinculin)
- MARCHF6 (membrane associated ring-CH-type finger 6)
- ANKRD10 (ankyrin repeat domain 10)
- RAB1A (RAB1A, member RAS oncogene family)
- TMSB10 (thymosin beta 10)
- H1-0 (H1.0 linker histone)
- TIMP3 (TIMP metallopeptidase inhibitor 3)
- COPB1 (coat protein complex I subunit beta 1)
- LMAN1 (lectin, mannose binding 1)
- STC1 (stanniocalcin 1)
- FSCN1 (fascin actin-bundling protein 1)
- CTNND1 (catenin delta 1)
- ITCH (itchy E3 ubiquitin protein ligase)
- BMAL2 (basic helix-loop-helix ARNT like 2)
- CAVIN1 (caveolae associated protein 1)
- TPM4 (tropomyosin 4)
- RTN4 (reticulon 4)
- IARS1 (isoleucyl-tRNA synthetase 1)
- CUL4B (cullin 4B)
- GRB10 (growth factor receptor bound protein 10)
- TRPC4AP (transient receptor potential cation channel subfamily C member 4 associated protein)
- RAP1B (RAP1B, member of RAS oncogene family)
- KRT6A (keratin 6A)
- ZCCHC7 (zinc finger CCHC-type containing 7)
- ANKRD33B (ankyrin repeat domain 33B)
- NAMPT (nicotinamide phosphoribosyltransferase)
- DUSP6 (dual specificity phosphatase 6)
- ANXA1 (annexin A1)
- ARPC2 (actin related protein 2/3 complex subunit 2)
- ARF4 (ARF GTPase 4)
- LDLR (low density lipoprotein receptor)
- SRP54 (signal recognition particle 54)
- OSBP (oxysterol binding protein)
- SEMA4B (semaphorin 4B)
- COG5 (component of oligomeric golgi complex 5)
- SEC24D (SEC24 homolog D, COPII component)
- TMEM263 (transmembrane protein 263)
- IER3 (immediate early response 3)
- ARHGEF10 (Rho guanine nucleotide exchange factor 10)
- GNAI3 (G protein subunit alpha i3)
- NAV2 (neuron navigator 2)
- FUT8 (fucosyltransferase 8)
- SLC38A1 (solute carrier family 38 member 1)
- HERC4 (HECT and RLD domain containing E3 ubiquitin protein ligase 4)
- MINDY2 (MINDY lysine 48 deubiquitinase 2)
- SAR1A (secretion associated Ras related GTPase 1A)
- SOD2 (superoxide dismutase 2)
- WSB1 (WD repeat and SOCS box containing 1)
- SLC25A37 (solute carrier family 25 member 37)
- NCOA3 (nuclear receptor coactivator 3)
- ANKIB1 (ankyrin repeat and IBR domain containing 1)
- RPL34 (ribosomal protein L34)
- PMM2 (phosphomannomutase 2)
- RLF (RLF zinc finger)
- TNFRSF10D (TNF receptor superfamily member 10d)
- THBD (thrombomodulin)
- CD99 (CD99 molecule (Xg blood group))
- ANKHD1 (ankyrin repeat and KH domain containing 1)
- IRF1 (interferon regulatory factor 1)
- TM4SF1 (transmembrane 4 L six family member 1)
- COPA (coat protein complex I subunit alpha)
- ABI3BP (ABI family member 3 binding protein)
